CRCGN015_MCF10A.WT.HP_24H:C22
Homo sapiens, Harmonizome dataset Carcinogenome Chemical Perturbation Carcinogenicity Signatures

vorinostat 10.0 um perturbation at 24 h in MCF10A.WT.HP (Carcinogenome)

Set type: small molecule perturbation
Association: gene-small molecule perturbation associations by differential expression of gene following small molecule perturbation
Measurement: gene expression by L1000 assay

Increased expression (1000):
PRAF2, WFS1, CEMIP2, POLD4, ST3GAL5, RAP1GAP, HMOX1, PTPN1, GNAI2, ALDOC, STXBP1, FOXO4, DNAJB2, PLA2G15, S100A4, GRN, ID2, SKIC2, ANO10, FGFR4, TMEM50A, WIF1, IGFBP3, UBE2L6, SSBP2,
GAA, NPC1, GDI1, VAT1, IGF2R, APBB3, TXNRD1, DYRK3, CDPF1, CASP9, RAB4B, TUBB2B, TESK2, DNAJB1, GNAI1, GOLGB1, ISG15, INSIG1, CLDND1, CDKN1C, BNIP3L, TUBB4A, COL21A1, HDAC5, RMC1,
CALCOCO1, CSRNP2, FYN, WDTC1, GALT, TNFSF9, SPSB3, PGPEP1, OCEL1, SLC25A44, IZUMO4, STUB1, GABARAPL2, HECTD3, NUCB2, VPS8, PHC1, STAT1, ATG2A, PHKG2, DNM1, SERPINE1, SERTAD3, GTF2B, FAT1,
METRN, ABCD3, NIT1, PDE6D, CDK5, RASL11B, GSTA1, NXPH4, ABCA7, LCMT1, CHMP5, PGAP6, IFI6, TTLL1, AQP2, ACAA1, ATP1B1, SRP14, GLRX, SDF2, HSD3B2, PIK3R3, PPP2R5B, ENAH, PRSS23,
TM7SF2, TSHZ2, USP20, RING1, EDEM1, NEDD9, WDR47, WDR19, SPG11, ASAP3, TBPL1, TRIM62, CYB5R1, MOSPD3, SERPINA5, CADM1, CYP17A1, MAN2B1, FBXO2, CLBA1, WHR1, TIMP2, PMM1, H2AC6, MMP24OS,
MKNK1, ARID5B, INTS3, HADHB, HINFP, UBTD1, P3H1, AAMDC, MAPK8IP2, SLC35E2B, MYLK, GSTA3, SCPEP1, CTSA, ITM2C, LPCAT3, SH3BP5, INHA, YIPF1, TMPRSS15, TMEM132A, TMEM59, SARAF, IDUA, LDHC,
APBB1, KIF3B, NQO2, PEG10, TKTL1, FAM8A1, ROGDI, MAST3, SMIM29, STX7, KCTD17, MMAB, GCC2, ACAD10, WDR26, FGF9, SERPINI1, OSBPL2, CNPY4, SEPHS2, SMPD1, ROM1, ABCG1, OSBPL9, GMCL1,
STX1A, TRAFD1, PBXIP1, TSNAXIP1, ATF3, SYP, GCC1, ITFG1, NECAP2, DKKL1, LSR, SPAG4, UNC5B, TTLL3, FXYD7, CETN1, TCEA2, NOSIP, PINK1, CD101, HUNK, WIPI1, NFIL3, COMP, IL11RA,
WHRN, CTSF, RGS10, AKTIP, KIF5C, PIEZO2, PAPSS1, JARID2, KLK1, MBD1, RAB8B, MAN1A1, STX5, UBXN1, ABCB9, BPHL, POLG2, ABHD6, CLDN9, RRAGC, DAAM2, MACO1, FAM117A, CARMIL1, TPST2,
CMTR1, CYP11B2, CLEC16A, P4HA2, KDM6B, EPB41L2, SDK2, ATOSB, LGMN, ZNF277, EFHC1, PSME1, ARHGEF18, H2BC21, TLE6, SIN3B, SNAP29, MAP3K3, RGL2, PRCP, FIG4, CCDC57, KIAA0319L, CD3E, DYNLT3,
PARK7, AGER, DFFA, TEX2, VSIG2, SLC25A20, RTF2, CDIPT, FCHO1, NXF2B, CCNA1, POLI, PCBP3, KYAT1, BMPR2, EXTL2, SIK2, LZTR1, HIF1A, APOA4, TMEM53, GLT8D2, PLPPR2, CD55, VCY1B,
LIG4, MSI1, DCTN1, DNAH3, SEMA4F, KIF3C, DLGAP4, APLP1, TRAK2, INTS11, FMNL3, CYP4F12, PLXNB3, HPS5, HABP4, GALNS, RRAGD, CYB5R3, CNTN2, CDKN2B, QSOX1, EPHX1, KLK14, G6PC2, TUT1,
NR0B2, RASGRP2, SLC9A5, RETN, VAMP1, CHKA, EIF4A2, HERC1, NDRG1, ANKZF1, CYB5R5, MYL9, HMG20B, ACOT8, PHKA2, EDIL3, SNCG, CST8, TMEM184B, BTG1, ZBTB22, MALT1, CST2, ATG4B, RRAGA,
ELOB, MFAP2, CCS, BEST1, UBL5, MAPK3, DUSP10, WASHC5, NPHP4, HSPA1B, NFS1, ETNK2, SNAPC2, CRX, CBX4, PFKFB2, STK10, ZER1, ANKRD46, IL1RAPL1, ADRA2B, SETD3, DGKD, RUBCN, DMAP1,
SEC14L5, PLA2G6, OS9, CRBN, ABCC10, DOCK1, KIAA0040, HMGCL, TUFT1, ZNF224, RUNX1, NAA11, RAD17, NRCAM, MRNIP, ALPG, NFKBIL1, CYP11A1, DHX16, PTTG1IP, RAPGEF6, MARCHF3, WLS, HCFC1R1, CRADD,
ELAVL3, SPTBN5, RNF103, SSTR3, TTBK2, PPT2, MTOR, GLI1, GSTM3, PMP22, RNF34, MMD, TECPR2, SEMA6A, AKR1A1, MAPRE3, FOS, YPEL5, PLEKHO2, DALRD3, SPANXB1, JAM3, STAT2, STX12, ICAM4,
ALAS1, TMPRSS5, AOX1, TCFL5, MAPK8IP1, GSDMB, BAHD1, FBLN2, SLC9A1, VPS11, EGLN3, TTC17, MEGF8, LPO, VPS39, ATP6V0A4, TMEM59L, GPR137B, MAPK8IP3, RND1, KRT3, PWWP3A, SGCE, KDM5B, AHCYL1,
CFAP44, PRKCD, DMPK, DCUN1D2, PSMD2, DOK7, WDR44, CXCR6, OTOR, HCN2, CEBPE, NR4A1, ZCCHC24, SNAI1, UPK1A, GBX1, GRAP2, PIGV, KLHL21, AKR7A3, ABCA1, TSPY2, LGI2, P4HA1, MYL10,
CSRP1, CEP104, MEF2D, RAB6B, GP2, DNAJC4, EFNA3, FBXO42, CBR1, KHDRBS2, DMWD, GDAP2, MXI1, ALX3, PORCN, PIGT, ROBO3, ULK1, GNL1, PIP5K1C, SLC38A12, SHBG, ADAT1, RTN2, RAB3A,
TRIM36, BACE2, ALDH6A1, HIVEP3, N4BP3, LAMP2, PLA2G2D, OR10H1, DUSP14, KCND1, WDR7, OXSR1, ATOX1, GRM6, SEMA3B, MKRN3, NDNF, TRIB1, GPATCH2L, ZNF536, CHIC2, CIB2, NDOR1, MAOB, FGG,
PAIP2B, GULP1, ZBP1, TCTN1, CRELD1, LMBR1L, CNNM2, OR2F1, SFRP5, ADARB2, NGB, DZANK1, GABARAPL1, ROBO4, IL11, NAB2, ABCF3, EIF3L, NELFE, ADCYAP1, MCOLN3, SYF2, PCDH1, SLC31A2, ARL3,
VPS13B, MGST3, MYLIP, CHST12, NFATC4, BSDC1, HIF3A, DGAT1, HMBOX1, IFT81, WWC3, FUT5, GOLGA7, TSC2, TMEM134, TBX21, PACS2, PIK3C3, NGFR, HRH3, KIAA0513, GCDH, MOGAT3, ZCWPW1, H1-2,
BTNL8, IFT20, ABCG4, BCORL1, SLC17A7, H2BC5, HDAC3, SYT13, CUL7, POFUT2, OBP2A, CA6, ATP1A4, CACNA2D2, FGFR1, NR4A3, CITED2, ELOVL5, IRF7, KIFAP3, FOSL2, NDRG4, CHRNG, ASCL3, ARHGAP17,
CYP21A2, ZSWIM8, SAP25, TMEM45A, BICRA, ATP6V1D, ZKSCAN5, LOC102723713, VIPAS39, PPFIA3, NUCB1, SLC26A1, RBKS, SFXN3, NME7, CACFD1, ATP2B1, GZMM, KLC3, WNT10B, CLSTN3, MARK4, OR1E2, CST4, NPC1L1,
PSG7, SENP2, DYRK1B, MAPRE2, TUBG2, GNAZ, DNAL4, ADRA2C, SLC67A1, SH3PXD2A, ARAP1, SEMA6D, PALM, RAB11FIP1, CDK2AP2, LIN37, CHMP1B, CUTA, FRAT1, AGBL5, WFDC1, ARHGEF40, PRX, GDF11, TANC2,
WNT11, SLC7A10, KCTD13, MCOLN1, ALDH4A1, CYB5A, RABAC1, CDK11A, NDUFB5, KIAA0319, PFKFB3, PPP1R16B, PHF7, TRIM23, KPTN, PLA2G1B, CDHR2, THEMIS2, SYNGR1, CYP11B1, ITIH4, PRKCQ, NOX5, CRYGD, HEBP1,
EFR3B, AMN, DLX2, RNF24, KIAA0930, SNIP1, SLC28A1, SLC8B1, RER1, PCDH17, RPS6KB2, GALNT10, CATSPER2, VAMP7, TTC13, RAP2A, PANK2, CCDC28A, MFGE8, PAOX, TAOK2, NTAN1, ARHGAP33, MMUT, CACNG2,
SPAM1, ARHGAP29, SCNN1A, FUT8, SIPA1, AOC2, CTRB1, SALL2, MLYCD, SH3BGRL3, MADD, MAP1LC3B, SSBP3, AGRP, NCDN, GPC1, OSER1, L1CAM, MPPED1, TTLL7, CST5, TMCO6, ARVCF, RGS16, SPINK2,
ATP8B2, THBD, GRK5, TOR1B, ST3GAL1, ULBP1, EHD3, CDK18, JUN, DXO, SLC7A9, PSG2, DFFB, PTP4A3, ETV5, IL1R1, JUND, INPP5K, SH3GL3, ARSA, HSFX2, PSMD4, ATG101, KCNS3, LMTK1,
NHERF1, CDADC1, PPFIA2, SPAG9, MAPKAPK2, HAL, CYP4B1, COX7A2L, PRAME, ABHD8, FKBP1B, CD244, TBX3, TRPV6, CLTCL1, LRRC36, RFPL3, SRGAP2, ZNRD2, BBS9, DEF6, MSX2, BBS1, UNC45A, PRKACG,
UNC13A, SLC6A16, RB1CC1, RTL8C, GID4, FAM90A1, TRIM45, CES3, POU2F2, CSF3, TOM1L2, MYH9, MAP3K9, EIF2D, CRK, SFTPA2, CKB, COL1A1, UBE4A, PTPRT, EEIG1, RGN, ANKS1A, RNF11, ACD,
SEPTIN6, CHRNA10, NIPSNAP1, SPANXA1, NXF3, ADGRL1, DNALI1, OCA2, ACSBG2, CEP131, PDZD7, NCR3, AFF4, ATP4A, DNAI4, THAP3, SMYD3, GPR37L1, GPC3, PLCG2, AKAP4, ZBTB40, MUC13, TTLL10, STN1,
FGL1, COLQ, AMELY, VKORC1, MAG, CATSPERH, CHGA, GJC2, NAIP, HIPK1, DNAH2, AKR7A2, EP300, DSTN, RHOC, CPTP, LRCH4, PHF21A, CTIF, PZP, FAM50A, CNN3, KIF5A, RARA, CLDN6,
ZBTB48, CYP26B1, SCGN, GRM3, POMT2, PARD6B, ZNF331, DHRS1, AGTPBP1, SQSTM1, CCNH, BET1L, PLEKHM2, LHPP, ABCD1, THRAP3, RAB11FIP3, SLC25A1, SLC12A3, THRB, MC2R, GSTM4, CLCN6, SBF1, RUNX3,
RHOG, SVEP1, INS, SORT1, XYLT1, ARFGAP3, BMP5, PCYOX1L, RIOK3, GTPBP2, ADAMTS13, RBBP5, SRCAP, MC4R, ACOT13, SNAP23, IDH1, STBD1, VAV1, BAG6, PLAC1, TNFAIP1, GNA12, FAM131A, SOX10,
STX2, IFT52, PTK2B, FDXR, GPSM3, RGPD1, WIPI2, SNTA1, AQP5, CTBS, OR7C2, GHR, DGCR2, LMF1, RASSF4, RTN3, NKX6-1, CAMK2N1, RAB31, BTBD3, PHF1, PSG9, DNAJC12, TCIM, PLPP1,
ACTL8, SLC30A3, ACTL7B, MAT1A, STAB2, ACKR3, SHC1, KCNJ10, YIPF3, PPP1R11, FNDC4, DNAJC6, PFKFB4, ELMO2, IFT140, ACADVL, NEK1, CCPG1, SERINC1, GNS, CCDC71, BTNL3, CCNL2, ITPKC, ABHD17A,
VPS16, RNF125, H6PD, SHARPIN, WBP1L, ARL8B, ACADSB, ALDH2, PPP1R10, CAMLG, SLC19A3, ZNF260, SPATA2L, VWA1, NPTXR, PADI1, CLUL1, PTGIR, MAN2A1, DYNC2I1, COLGALT2, DCTN2, TBX6, EDNRB, SSTR5,
IQSEC3, GAL3ST4, CCDC87, RAB17, PITPNM1, NAGK, USB1, AFF3, RFX3, TRIM3, ASB6, POLL, BCL9, PAMR1, SPSB1, CD163L1, PKD1, IRF9, HBP1, LRIG2, CLCN7, EFCAB6, BORCS6, OPRK1, RAB3IL1,
SOCS4, ABCA2, SLC8A2, ZNF324, COG4, ACTMAP, SGSM3, AGPAT4, C4BPA, ADRB2, CEND1, CENPT, KCNK3, CHPF, CCR6, MARCHF2, FARP2, SHCBP1L, ISYNA1, FAH, HSF2BP, MMP28, BAALC, VASH1, ZBTB17

Decreased expression (1000):
CCNA2, DCK, MAD2L1, KIF4A, CDC25B, CDC20, POLE2, KIF20A, UBE2C, FABP5, CDC45, CCNB2, PCBD1, ASPM, CDK1, DERA, ADI1, PSMB8, SUV39H1, TUBB6, C1QBP, TOP2A, HMMR, PRC1, TTK,
NUP85, PBK, BIRC5, PLK1, FOXM1, PCNA, DLGAP5, MYC, MCM3, SPAG7, MRPL12, HMGB2, KEAP1, NCAPH, TPX2, DEPDC1, ZWINT, CD81, KIF11, MSRA, LBR, CKS1B, MELK, RACGAP1, PUF60,
CCNB1, HJURP, TRIP13, CENPA, AURKA, KIF14, CEP55, FANCI, MSN, ATF5, TEX10, MCM5, TACC3, FEN1, KIF15, STMN1, NUSAP1, NDC80, CDCA3, TMEM109, CHEK1, SPC25, TP53, NCAPG2, MRPS2,
CDCA8, SLC35F2, POLA2, LMNB1, TMPO, BLCAP, CDKN3, DEK, TK1, CDK4, DPH2, MRPS7, SHCBP1, DCTD, CENPU, NEK2, CBR3, HSPA8, MRPL58, DBF4, NAT10, IRAK1, ANP32B, GINS2, ECT2,
GAR1, GDF15, HMGB1, RYR1, PSMB6, DNAJC9, TSEN2, PTTG1, H2AZ1, ERCC6L, MCRS1, FBXO5, SPDL1, TM9SF3, CENPE, MCM7, RFC3, KIF23, GINS1, BORA, PARP2, MAK16, MCM6, VRK1, EXOSC8,
MCM10, MKI67, PMF1-BGLAP, HNRNPM, NOP16, CDT1, IARS1, PDSS1, PIMREG, CENPN, TIPIN, TIMM9, TROAP, DTYMK, EXO1, FXN, TCERG1, NEIL3, YKT6, RPN1, CDC6, PSMG1, MRPL15, WDR43, HNRNPA2B1,
RRM2, DTL, BRCA1, ASF1B, ACOD1, TRMT5, RPIA, CNDP2, HSPD1, SMC4, GINS3, PLP2, CDCA4, PGM1, MIS18A, ABCE1, SMAGP, SYPL1, PFN1, GLOD4, DONSON, EXOSC9, IMP4, RAD51AP1, VBP1,
PFAS, RAN, MYBL2, DKC1, SRSF2, HOXA10, KIF18A, SNRPA, KIF18B, RPL39L, MTPAP, NMI, LPGAT1, MRTO4, SNRPA1, GTSE1, CLN6, SRSF3, NUP54, NDC1, PCLAF, AIMP1, MAPK13, CENPM, EZH2,
ELOVL6, CHEK2, HNRNPAB, NUCKS1, XPO1, TLCD3A, RRM1, MAPKAPK5, OIP5, LRIG1, NSMAF, NCAPG, CCDC59, PLK4, HOXA10-HOXA9, H2AX, SNRPF, AKAP8, PSRC1, CHAF1B, DDX39A, PTGES3, DNAJC2, AIMP2, NOL11,
MRPL3, POLE3, ASCC3, LSM5, CKAP2, RFC4, BASP1, DHFR, SORBS3, ANP32E, SLC25A46, CD320, ACOT2, MICALL1, ELAC2, TMEM267, MRPL19, NDUFB2, NUDT15, HMGN2, NOL8, MRPS16, NSD2, PUS1, RFC2,
STAG2, NFKBIA, RBMX, FIRRM, BANF1, ITGAE, CTDNEP1, SYNCRIP, UCHL5, COQ2, SNRPE, TSPAN4, LOC102724594, MTERF3, FGFBP1, SMPD4, MRPL9, SESN1, GEMIN4, MLLT11, POMK, PSMD14, EIF5, HNRNPA3, SELENOT,
CKS2, NUP107, PSMC6, VRK2, GPSM2, HAUS7, UBE2S, ENOPH1, LSM2, BDH1, GADD45GIP1, FIS1, GART, SLC5A6, SQOR, CRTAP, TUBGCP4, SEPHS1, PA2G4, DDX54, SCRN1, SKA1, MRPL23, RFC5, SNRNP40,
POLK, STAP2, WDR82, PARPBP, AHSA1, SINHCAF, POLD1, ATAD2, PHF2, ELP5, DAZAP1, FOSL1, MCM9, SNRPB, NUDT1, GUF1, NUP37, ZWILCH, FASN, WDR74, RRS1, TIMM13, THUMPD2, PRMT5, FERMT1,
TRIM28, CDC25A, ANAPC1, TTC27, NOC3L, HEATR1, EIPR1, GMPPB, HNRNPD, HMGN1, CENPI, PRMT1, ICAM3, PSMB10, ANXA1, DNAJC5, PPRC1, MRPL39, CCT7, XPO4, SPAG5, ABT1, GNL3, TDP1, CDC25C,
TMEM11, DNMT1, STIL, PCCB, RAD23B, EMC6, SLC39A1, PUM3, ARHGDIB, RAB33B, SNX5, SLC35B1, PTBP1, DDB2, RPP38, CBX5, MMADHC, SPTLC1, HMGCS1, ZC3H4, NOP14, UQCR10, EBNA1BP2, DCPS, CTSL,
NUP205, GALE, ERH, CENPX, CDC123, GTPBP6, BID, MYH2, DSN1, WDR12, SPRR3, BRIX1, SLC25A2, SUCLG2, CCT6A, PALB2, ANXA7, MCM4, TCOF1, CYCS, ACOT9, RAB27A, LSM3, LANCL2, CYREN,
SRSF7, MGST2, CSE1L, SET, RIOX2, MTHFD1, HSPA14, GPN1, TMX1, UTP20, CNOT9, PAICS, BAZ1A, COX10, RPP30, TMEM243, AURKB, TMED1, SOAT2, SMNDC1, TRA2B, GEMIN2, IRX4, MORC3, NFKB1,
NME1, SYNE2, ANAPC10, QTRT2, SLC3A2, BUB1, DNM1L, JADE2, KIFC1, HOXA11, ARHGAP11A, CHAF1A, TEAD4, PSMD8, ZNF207, POLR2D, SLIRP, TIMM23, DDX10, USP1, KPNA2, HERC6, HSPE1, DNPH1, PROSER1,
PUS7, NCAPD2, STAT6, RBM14-RBM4, CSRP3, DUT, RFX7, LSM6, ERAP2, POLA1, WDHD1, RXYLT1, PTER, PRPF8, COX6C, MZT2B, HNRNPH3, SMC5, MCUB, CCT8, MTIF2, TFDP1, PMS1, TIMCC, DDX56,
UMPS, MAGOHB, PPP2R2A, LINS1, PMPCA, STX17, CTCF, NIPSNAP2, HNRNPF, PLOD3, CCT4, LSM12, DDX28, TWF1, RPA3, ADGRA3, BCLAF1, POLR3E, NPM3, GSTT1, NEMP1, IFRD2, WDR77, NCS1, NIP7,
GTPBP8, UGGT1, TFB2M, FUS, SEH1L, RBL1, SREK1, ASPSCR1, ATIC, U2SURP, KRT14, TRIP6, ALG5, PAXIP1, F8A2, CENPF, IGFBP6, BUD23, MAPK1IP1L, PHOSPHO2-KLHL23, CBX3, MPDU1, MTHFD2, SRMS, SPRR1A,
LSM7, ZMYND11, NMU, RRP7A, FANCC, EFHD2, RAD51C, PPP1R14B, MAPKAP1, ORC6, NIF3L1, TIMELESS, MRPL35, RMI1, FLOT2, VPREB1, NME4, MARCHF7, CEBPD, LARP7, SLC25A13, BRCC3, NOLC1, SNRPD3, DDX18,
TUBG1, PHF11, CUL5, COX6A2, YARS2, ISOC2, MED28, MBNL1, NDUFC1, EOGT, PRPF19, DNTTIP2, PSMA3, CASC3, HSPBP1, METTL4, PPP1R8, TPK1, AUNIP, PTPRZ1, BARD1, METTL1, GGCT, MACROH2A2, SIAH2,
PSMA4, AGPAT5, CCDC86, RAB25, ST20-MTHFS, PPIH, TYMS, SERPINH1, YEATS4, DUS1L, PAK1IP1, GALP, NETO2, CDC42SE1, SPRY2, CTPS1, EIF4H, GTF2IRD1, MYO5C, PTMA, MEPCE, KAT5, MANEA, HELLS, FKTN,
ADH5, PPP3CC, FAM216A, NNT, SENP6, PLBD1, HOXA5, YME1L1, NDUFS3, CCT5, SSBP1, MRPL46, TFAM, SRRD, SLC2A4RG, RNPS1, MRPS35, SSB, PTPN20, RIOK2, MRPL4, TP53RK, ZBTB38, GALNT12, COQ3,
RNASEH2A, SNUPN, RPP25, TXNDC9, TTC19, RIOX1, ANP32A, EIF4E, TSR1, PDGFA, DARS1, MAT2B, POLR1A, ARHGEF5, SLN, ISOC1, TMEM185B, HLF, KLHL41, ENTPD6, PRMT3, SDF2L1, SLC39A4, ARMCX5, PSMC3,
CEBPG, MSH2, XRCC5, IPO7, LYPLA1, TUBGCP3, PGAM4, HOXB9, BCAP29, TMEM248, CBFB, MYH6, ZCCHC10, NUP155, CBLL1, PGAM2, HNRNPDL, RAD51, BCHE, HSPH1, SNRPG, ITGB5, PCNT, RUVBL1, LSM4,
AFG3L2, RCC1L, PCBP1, NPM1, VDAC1, SDHB, MRPL17, BMAL2, SP3, EIF4G1, GABPA, MRPL24, DCLRE1A, SPRR1B, SETD1B, EMG1, PROCR, UXT, REV1, IL1RN, NDUFS6, USP14, MYH7, TRDN, SF3B3,
ATRIP, TPM3, FKBP11, APOBEC3A_B, IFNGR2, DSG3, CNBP, PSMD11, B4GAT1, KANSL2, DNAAF5, NAE1, CTPS2, NAA15, MYL2, RANGRF, GMPS, WBP11, HNRNPK, PSME3, MRPS34, FBXO17, DNA2, PGRMC1, RNASE7,
PPP2R1A, TGFBRAP1, ZNF551, SHMT1, NDUFAB1, HOXA7, MRPL11, BOP1, CDKN1B, COPS3, MST1R, CDK6, UCK2, DCTPP1, NHP2, ABITRAM, PNPO, REPIN1, ARFGAP2, TAF1A, PCF11, IDE, FKBP5, COA3, SRP9,
TRMT11, TUBA1B, FPGS, PLS1, PPA2, CD58, HPRT1, HIRIP3, PAGR1, GCFC2, TOMM22, RGS2, ST14, RFWD3, RRP15, CUTC, BCS1L, PKP3, EMC8, NOAZFP, POLR1G, TMEM33, NELFB, POP7, SPPL2A,
SUPT16H, CENPC, HSPA4L, CDK2AP1, PDIA6, CLCC1, SMARCC1, NEK3, ITPA, NOP56, INTS7, HMGN4, NIT2, PRDX4, ZNF274, EIF4A1, CCDC91, CCNC, SPCS3, DPAGT1, KRT15, HMBS, MIS12, MYL1, IVL,
ECHDC1, ERI2, ENG, MLH3, TRIM22, GGH, NUP62, TMA16, SYNPO2L, ANKRD17, CASQ1, PRRG4, FAM149A, SMN2, PYCR3, COMMD4, PES1, SMARCB1, HSD17B12, HMGB3, PPIE, APPL1, ACTN2, HNRNPR, MRPL42,
IMPDH2, RAD54B, RRN3, DHRS7, MYL11, UGP2, REEP5, WTAP, SVIL, GOLT1B, SETMAR, MZT2A, URGCP, SNX10, LIPT1, C2CD5, TMSB4X, RNPEP, MINDY1, RPAP3, GYG1, SLC43A3, SNRPB2, CLIP1, ALDH3A1,
ARTN, AGMAT, CKAP5, CSTF2, MRM2, USP39, NT5E, SH3TC1, FASTKD2, UTP18, GPHN, NCAPD3, METTL16, GRPEL1, THOC1, RAI1, UBE2V2, GPR88, PSMD5, PTPN3, ARL6IP1, KRT6A, PLAGL1, CSTF3, NDUFAF4,
EPCAM, SMARCE1, TMPRSS11E, SSRP1, PRPS2, NPR2, SAE1, TOP2B, TAF9B, TOR3A, SRPRB, SDAD1, ATP5MC1, KLK11, ATP13A3, DEAF1, NXT1, INTS14, ZNF83, ADCY8, SRSF10, THOC7, HSP90AA1, LUC7L2, PNO1,
POLR3K, GTF3A, MRM3, FASTKD1, PPDPF, KLK5, PDS5A, EIF1AY, YAF2, EIF6, SMPX, PTPN18, RCC1, RABEPK, FAM111A, GFUS, RCN1, TUBA1C, RPS6KA4, EEF2KMT, PTS, ERO1A, TMEM177, POMP, ELP4,
CENPQ, RAB11FIP2, LOC128966622, REXO4, KRT18, PLEK2, PTPN9, ENOX2, MYO19, PSMC3IP, SH3D19, KIF22, ECPAS, CRLF3, ANXA3, PMEPA1, WEE1, FOXJ2, LRP8, CCNF, CCT2, TOE1, PSMC1, TRAF1, ING3,
SRSF4, S100A2, TNNI2, PSMD3, TTF1, MYBPC1, ZBTB24, REEP4, DSCC1, DNAJC7, HOMER3, MRPS18B, TUBB, IPO4, ZFP30, CA3, CLOCK, TWNK, CRTC3, GSTO1, RRAS2, KLK10, UPP1, RASSF1, KIF5B,
ALG3, UBXN8, ASXL2, PRR15L, RWDD2B, NOC4L, DDIT4, HMGA2, ESRP1, CRYBG1, CHTOP, PIR, LHX2, CDC23, ENOSF1, MYF6, WDR18, HACD3, TRAF4, SIGMAR1, DCAF17, EIF3B, NR1D2, NUP42, POGK
